Organism: Homo sapiens
Source: Harmonizome dataset PerturbAtlas Signatures of Differentially Expressed Genes for Gene Perturbations
Set type: gene perturbation
Association: gene-gene perturbation associations by differential expression of gene A following perturbation of gene B
Measurement: gene expression by RNA-seq

Increased expression (1):
HMOX1

Gene list: Perturb_2052_KD_TPR_SRP217733
KD perturbation targeting TPR in bone osteosarcoma epithelial cells U2OS(Cyto) cell line (Study accession: SRP217733) (PerturbAtlas)
